BRD-K71448503
Homo sapiens, Harmonizome dataset LINCS L1000 CMAP Chemical Perturbation Consensus Signatures

Set type: small molecule perturbation
Association: gene-small molecule associations by differential expression of gene following small molecule perturbation
Measurement: gene expression by L1000 assay

Increased expression (8):
AGTR1 SPOCK2 CELF3 PLCL2 IVNS1ABP SUPT3H ST8SIA3 INAVA

Decreased expression (10):
- DNAJA3 (DnaJ heat shock protein family (Hsp40) member A3)
- NUP85 (nucleoporin 85)
- TXNDC9 (thioredoxin domain containing 9)
- IDE (insulin degrading enzyme)
- SV2B (synaptic vesicle glycoprotein 2B)
- RASL10A (RAS like family 10 member A)
- LMO3 (LIM domain only 3)
- AKAP6 (A-kinase anchoring protein 6)
- MEF2C (myocyte enhancer factor 2C)
- SCN5A (sodium voltage-gated channel alpha subunit 5)
